# BRD-K05804044_AZ-628_HT29_24_h_0.04_um

Organism: Homo sapiens
Source: Harmonizome dataset LINCS L1000 CMAP Signatures of Differentially Expressed Genes for Small Molecules
Set type: small molecule perturbation
Association: gene-small molecule associations by differential expression of gene following small molecule perturbation
Measurement: gene expression by L1000 assay

Increased expression (90):
- 1060P11.3
- AAMDC (adipogenesis associated Mth938 domain containing)
- AFF1 (ALF transcription elongation factor 1)
- AGR2 (anterior gradient 2, protein disulphide isomerase family member)
- AKR1C3 (aldo-keto reductase family 1 member C3)
- ALDH2 (aldehyde dehydrogenase 2 family member)
- ANKRD36B (ankyrin repeat domain 36B)
- ANXA9 (annexin A9)
- ASAH1 (N-acylsphingosine amidohydrolase 1)
- ATP9A (ATPase phospholipid transporting 9A)
- AZU1 (azurocidin 1)
- BST2 (bone marrow stromal cell antigen 2)
- C2CD5 (C2 calcium dependent domain containing 5)
- CA12 (carbonic anhydrase 12)
- CAPG (capping actin protein, gelsolin like)
- CCDC92 (coiled-coil domain containing 92)
- CCNG2 (cyclin G2)
- CES1 (carboxylesterase 1)
- COL4A5 (collagen type IV alpha 5 chain)
- CTSA (cathepsin A)
- CTSG (cathepsin G)
- DEPP1 (DEPP autophagy regulator 1)
- DEPTOR (DEP domain containing MTOR interacting protein)
- DNAJB2 (DnaJ heat shock protein family (Hsp40) member B2)
- ELF3 (E74 like ETS transcription factor 3)
- ERBB3 (erb-b2 receptor tyrosine kinase 3)
- ERGIC3 (ERGIC and golgi 3)
- FCGBP (Fc gamma binding protein)
- FOXO4 (forkhead box O4)
- FZD2 (frizzled class receptor 2)
- GALNT6 (polypeptide N-acetylgalactosaminyltransferase 6)
- GAS6 (growth arrest specific 6)
- GLUL (glutamate-ammonia ligase)
- GPATCH8 (G-patch domain containing 8)
- GRN (granulin precursor)
- GSN (gelsolin)
- HES1 (hes family bHLH transcription factor 1)
- HLA-E (major histocompatibility complex, class I, E)
- HOOK2 (hook microtubule tethering protein 2)
- HP (haptoglobin)
- HSD17B11 (hydroxysteroid 17-beta dehydrogenase 11)
- IDS (iduronate 2-sulfatase)
- IGFBP3 (insulin like growth factor binding protein 3)
- IRF9 (interferon regulatory factor 9)
- ITM2A (integral membrane protein 2A)
- LCN2 (lipocalin 2)
- LGALS1 (galectin 1)
- LINC00342 (long independently transcribed non-coding RNA 342)
- LOX (lysyl oxidase)
- LTF (lactotransferrin)
- MINDY1 (MINDY lysine 48 deubiquitinase 1)
- MLPH (melanophilin)
- MVP (major vault protein)
- NBPF10 (NBPF member 10)
- NHERF1 (NHERF family PDZ scaffold protein 1)
- NIPSNAP1 (nipsnap homolog 1)
- NOTCH2NLA (notch 2 N-terminal like A)
- NPC2 (NPC intracellular cholesterol transporter 2)
- NPIPB3 (nuclear pore complex interacting protein family member B3)
- NUPR1 (nuclear protein 1, transcriptional regulator)
- OBSL1 (obscurin like cytoskeletal adaptor 1)
- OPTN (optineurin)
- PCMTD2 (protein-L-isoaspartate (D-aspartate) O-methyltransferase domain containing 2)
- PER3 (period circadian regulator 3)
- PIK3R1 (phosphoinositide-3-kinase regulatory subunit 1)
- PLPP3 (phospholipid phosphatase 3)
- PPP1R3C (protein phosphatase 1 regulatory subunit 3C)
- RAB31 (RAB31, member RAS oncogene family)
- RSRP1 (arginine and serine rich protein 1)
- SCGB1A1 (secretoglobin family 1A member 1)
- SCGB2A1 (secretoglobin family 2A member 1)
- SELENBP1 (selenium binding protein 1)
- SELENOP (selenoprotein P)
- SERPINA1 (serpin family A member 1)
- SESN1 (sestrin 1)
- SGCB (sarcoglycan beta)
- SH3BGRL (SH3 domain binding glutamate rich protein like)
- SIX1 (SIX homeobox 1)
- SOX4 (SRY-box transcription factor 4)
- TRA2A (transformer 2 alpha homolog)
- TTC3 (tetratricopeptide repeat domain 3)
- TUBA1A (tubulin alpha 1a)
- TXNIP (thioredoxin interacting protein)
- WDTC1 (WD and tetratricopeptide repeats 1)
- WFDC2 (WAP four-disulfide core domain 2)
- WNT5A (Wnt family member 5A)
- YPEL5 (yippee like 5)
- YTHDF1 (YTH N6-methyladenosine RNA binding protein F1)
- ZIC1 (Zic family zinc finger 1)
- ZNF91 (zinc finger protein 91)

Decreased expression (76):
- PAICS (phosphoribosylaminoimidazole carboxylase and phosphoribosylaminoimidazolesuccinocarboxamide synthase)
- POLE2 (DNA polymerase epsilon 2, accessory subunit)
- UPP1 (uridine phosphorylase 1)
- IER3 (immediate early response 3)
- EREG (epiregulin)
- WSB2 (WD repeat and SOCS box containing 2)
- TIMM17B (translocase of inner mitochondrial membrane 17B)
- SEH1L (SEH1 like nucleoporin)
- MTCL1 (microtubule crosslinking factor 1)
- ABCE1 (ATP binding cassette subfamily E member 1)
- DUSP6 (dual specificity phosphatase 6)
- LCK (LCK proto-oncogene, Src family tyrosine kinase)
- PTGIS (prostaglandin I2 synthase)
- FGFBP1 (fibroblast growth factor binding protein 1)
- CCT3 (chaperonin containing TCP1 subunit 3)
- SMCO4 (single-pass membrane protein with coiled-coil domains 4)
- SLC25A32 (solute carrier family 25 member 32)
- TFRC (transferrin receptor)
- HSPE1 (heat shock protein family E (Hsp10) member 1)
- AMD1 (adenosylmethionine decarboxylase 1)
- NME1 (NME/NM23 nucleoside diphosphate kinase 1)
- YRDC (yrdC N6-threonylcarbamoyltransferase domain containing)
- PPIF (peptidylprolyl isomerase F)
- DDX10 (DEAD-box helicase 10)
- MYC (MYC proto-oncogene, bHLH transcription factor)
- EFEMP1 (EGF-like fibulin extracellular matrix protein 1)
- BAG2 (BAG cochaperone 2)
- MCM4 (minichromosome maintenance complex component 4)
- CALB1 (calbindin 1)
- MRPS12 (mitochondrial ribosomal protein S12)
- FASN (fatty acid synthase)
- FST (follistatin)
- GZMK (granzyme K)
- IGF2BP3 (insulin like growth factor 2 mRNA binding protein 3)
- ALDH1A3 (aldehyde dehydrogenase 1 family member A3)
- GAL (galanin and GMAP prepropeptide)
- HK1 (hexokinase 1)
- KRT6A (keratin 6A)
- DPH2 (diphthamide biosynthesis 2)
- CD320 (CD320 molecule)
- NOLC1 (nucleolar and coiled-body phosphoprotein 1)
- TAF1D (TATA-box binding protein associated factor, RNA polymerase I subunit D)
- HSPD1 (heat shock protein family D (Hsp60) member 1)
- QDPR (quinoid dihydropteridine reductase)
- FOSL1 (FOS like 1, AP-1 transcription factor subunit)
- CCL18 (C-C motif chemokine ligand 18)
- PRF1 (perforin 1)
- NPM3 (nucleophosmin/nucleoplasmin 3)
- AXIN1 (axin 1)
- NOP16 (NOP16 nucleolar protein)
- HBEGF (heparin binding EGF like growth factor)
- PTHLH (parathyroid hormone like hormone)
- MALL (mal, T cell differentiation protein like)
- DPT (dermatopontin)
- NFATC1 (nuclear factor of activated T cells 1)
- TSPAN4 (tetraspanin 4)
- COTL1 (coactosin like F-actin binding protein 1)
- INPP1 (inositol polyphosphate-1-phosphatase)
- UBE2S (ubiquitin conjugating enzyme E2 S)
- PHLDA1 (pleckstrin homology like domain family A member 1)
- AKT3 (AKT serine/threonine kinase 3)
- SRM (spermidine synthase)
- ODC1 (ornithine decarboxylase 1)
- C7 (complement C7)
- FKBP11 (FKBP prolyl isomerase 11)
- SPRR1A (small proline rich protein 1A)
- GNLY (granulysin)
- SERPINB5 (serpin family B member 5)
- SNRPD1 (small nuclear ribonucleoprotein D1 polypeptide)
- ITGA6 (integrin subunit alpha 6)
- UBE3C (ubiquitin protein ligase E3C)
- GRPEL1 (GrpE like 1, mitochondrial)
- FABP5 (fatty acid binding protein 5)
- LPL (lipoprotein lipase)
- HSPH1 (heat shock protein family H (Hsp110) member 1)
- GLS (glutaminase)
